Set: CPC008 MCF7 6H-kuc104135 kuc104135n-10.0
Species: Homo sapiens
Database: Enrichr library LINCS L1000 Chem Pert
Set type: genes differentially expressed after treatment with a drug or compound
Resource: https://clue.io/

Up-regulated or higher (95):
NR2E3, BTBD3, C11orf71, PGRMC1, NR2F6, DYNC1LI2, PRLH, ACSL5, LLPH, PVR, PLCB3, CPA2, KCND3, COLGALT2, ATOSB, IFT81, CHL1, YME1L1, OPRM1, TRD, HEBP1, CAPZA2, SHTN1, XK, ARHGAP11A,
NRG1, RREB1, FBXL12, DRD1, INPP5B, AHCYL2, ANK2, KNL1, ADAP2, PROM1, RECK, KCNJ16, ADH5, ALDH3A2, DECR2, MBOAT7, CFH, FRMPD1, ATP6V0A1, MIIP, PRCP, HLF, ETF1, MAB21L1, KIR3DL1,
IL22RA1, ESR1, CLCNKB, DPT, ITGB4, KAT8, EI24, IMPG1, MIA2, SLC26A1, LARP1, CCND2, IL16, PURA, ZNF148, TMT1A, CD84, TIPARP, CACNA1I, RALBP1, CEP68, TG, ENSA, HLTF, ABHD6,
PRKCI, PNP, ANGPT2, PLS1, BCKDHB, F11R, NR4A3, CLU, ASB4, ITCH, KLHL27, ACOX1, LAMB4, DKFZP434A062, PVALB, AOX1, IPO7, DLEC1, PTPRC, ATP8B2

Down-regulated or lower (79):
- ACTL8 (actin like 8)
- ADAMTS8 (ADAM metallopeptidase with thrombospondin type 1 motif 8)
- ADCY2 (adenylate cyclase 2)
- ADSL (adenylosuccinate lyase)
- AGAP1 (ArfGAP with GTPase domain, ankyrin repeat and PH domain 1)
- ANGPTL2 (angiopoietin like 2)
- ANXA11 (annexin A11)
- ARHGAP32 (Rho GTPase activating protein 32)
- AURKB (aurora kinase B)
- BABAM2 (BRISC and BRCA1 A complex member 2)
- CACNB1 (calcium voltage-gated channel auxiliary subunit beta 1)
- CASP3 (caspase 3)
- CCDC33 (coiled-coil domain containing 33)
- CCDC40 (coiled-coil domain 40 molecular ruler complex subunit)
- CENPM (centromere protein M)
- CFLAR (CASP8 and FADD like apoptosis regulator)
- CISD1 (CDGSH iron sulfur domain 1)
- COG7 (component of oligomeric golgi complex 7)
- COPE (coat protein complex I subunit epsilon)
- COQ8A (coenzyme Q8A)
- CREBZF (CREB/ATF bZIP transcription factor)
- CROCC (ciliary rootlet coiled-coil, rootletin)
- CSNK1A1 (casein kinase 1 alpha 1)
- CSNK1G1 (casein kinase 1 gamma 1)
- CX3CR1 (C-X3-C motif chemokine receptor 1)
- CYP3A43 (cytochrome P450 family 3 subfamily A member 43)
- DCAF8 (DDB1 and CUL4 associated factor 8)
- EDNRB (endothelin receptor type B)
- EEF1D (eukaryotic translation elongation factor 1 delta)
- EGFR (epidermal growth factor receptor)
- EPB41L2 (erythrocyte membrane protein band 4.1 like 2)
- ERAP1 (endoplasmic reticulum aminopeptidase 1)
- EZH1 (enhancer of zeste 1 polycomb repressive complex 2 subunit)
- FAM13A (family with sequence similarity 13 member A)
- FBXO9 (F-box protein 9)
- FBXW12 (F-box and WD repeat domain containing 12)
- FCHSD2 (FCH and double SH3 domains 2)
- FFAR2 (free fatty acid receptor 2)
- FGF6 (fibroblast growth factor 6)
- FLOT1 (flotillin 1)
- FOXF1 (forkhead box F1)
- FPR3 (formyl peptide receptor 3)
- G3BP1 (G3BP stress granule assembly factor 1)
- GAP43 (growth associated protein 43)
- GHITM (growth hormone inducible transmembrane protein)
- GPD2 (glycerol-3-phosphate dehydrogenase 2)
- HDGFL3 (HDGF like 3)
- HFE (homeostatic iron regulator)
- JADE2 (jade family PHD finger 2)
- LAGE3 (L antigen family member 3)
- MATR3 (matrin 3)
- MYLK (myosin light chain kinase)
- MYO10 (myosin X)
- NUP93 (nucleoporin 93)
- NUSAP1 (nucleolar and spindle associated protein 1)
- OSGIN1 (oxidative stress induced growth inhibitor 1)
- PLA2G15 (phospholipase A2 group XV)
- PSMA7 (proteasome 20S subunit alpha 7)
- RBPJ (recombination signal binding protein for immunoglobulin kappa J region)
- RFX5 (regulatory factor X5)
- RHOV (ras homolog family member V)
- RXYLT1 (ribitol xylosyltransferase 1)
- SGCB (sarcoglycan beta)
- SLC25A13 (solute carrier family 25 member 13)
- SLC35A1 (solute carrier family 35 member A1)
- SOX11 (SRY-box transcription factor 11)
- STAMBP (STAM binding protein)
- TMCO1 (transmembrane and coiled-coil domains 1)
- WASHC4 (WASH complex subunit 4)
- XPNPEP1 (X-prolyl aminopeptidase 1)
- ZNF783 (zinc finger protein 783)
- ZNF787 (zinc finger protein 787)
- ZNF79 (zinc finger protein 79)
- ZNHIT2 (zinc finger HIT-type containing 2)
- ZNHIT3 (zinc finger HIT-type containing 3)
- ZNHIT6 (zinc finger HIT-type containing 6)
- ZSCAN12 (zinc finger and SCAN domain containing 12)
- ZSCAN16 (zinc finger and SCAN domain containing 16)
- ZYX (zyxin)
